Organism: Homo sapiens
Source: Enrichr library Disease Perturbations from GEO
Set type: genes differentially expressed in disease samples or models against controls
Resource: http://www.ncbi.nlm.nih.gov/geo/

Up-regulated or higher (199):
ACTB ACTG1 ADD3 ADRA2A AKR1B1 AKR1C1 AKR1C2 AKR1C3 ALCAM AMIGO2 ANXA2 ANXA2P2 ANXA5 ATP5F1A ATP5F1B ATP5MK B2M BEX3 C19orf53 C1R CALM2 CAV1 CCDC80 CD63 CFL1
CLEC3B COL1A2 COL6A3 COTL1 CSRP1 DAP DCAF6 DKK1 DPYSL2 DSTN EBPL EEF1A1 EEF1A1P9 EEF1B2 EEF1G EEF2 EFEMP1 EIF3E EIF4A2 EIF5A EPHX1 ERRFI1 EXTL2 FAM8A1 FERMT2
FHL2 FN1 FST FSTL1 FTH1P5 FTL GALNT1 GAPDH GJA1 GLT8D2 GPX1 GPX4 H2AC6 H3P6 HNRNPA1P10 HPCAL1 HSPB1 HTRA1 ID3 IFITM2 IGF2 IGFBP2 IGFBP4 IGFBP7 IL13RA2
IRX3 ISCU ITGAV KRTAP1-5 KRTAP2-3 LAMB1 LDHB LGALS1 LOXL1 LTBP2 LXN MARCKS MEST MRFAP1 MT-CO1 MT-CO2 MT-ND2 MT-ND3 MT-ND4 MTCH1 MXRA8 MYL9 NCOA4 NDUFS5 NEK7
NID2 NME1 NQO1 NSA2 OGN OMD OSTC PABPC1 PABPC3 PALLD PCOLCE PDLIM1 PLAT PLPP3 POSTN PPIA PPIC PRDX1 RACK1 RAI14 RPL10A RPL11 RPL12 RPL13A RPL13AP6
RPL17 RPL18AP3 RPL19 RPL21 RPL22L1 RPL23A RPL27 RPL27A RPL28 RPL3 RPL30 RPL31 RPL32 RPL34 RPL35 RPL37A RPL39 RPL41 RPL9 RPLP0 RPLP0P6 RPLP1 RPS11 RPS12 RPS13
RPS16 RPS17 RPS18 RPS19 RPS2 RPS20 RPS23 RPS24 RPS27 RPS3 RPS3A RPS4X RPS5 RPS6 RPSA S100A16 S100A4 S100A6 SCUBE3 SELENBP1 SEMA3C SLC25A3 SLC25A6 SNRPD3 SPOCK1
SRGN SRP14 SRPX STEAP1 TAGLN TGFBI TIMP1 TIMP3 TMEM200A TMSB10 TMSB4X TOMM7 TPT1 TRAM1 TUBA1A TUBA1C TXNRD1 UBA52 UBC UCHL1 VCAM1 VEGFC VIM WNT5A

Down-regulated or lower (401):
HSPB7, ERO1A, GNG5, CYSTM1, ZNF217, PDIA5, UHRF1, AOC2, MGLL, MIR22HG, PALM2AKAP2, FKBP10, HSPA5, ECM1, PGK1, GSTM2, ARRDC3, NSMCE1, GALNT2, HMOX1, CTSL, XPOT, NACA4P, BLOC1S5, ADIRF,
SOD3, NPTN, SERPING1, SHISA3, COMP, ERH, ACAN, TSPAN4, MYDGF, LRRC47, SDHAP1, PPP1R3C, PLIN2, TBX15, MAFF, REEP3, HIF1A, SULF1, EDIL3, ABCC1, FAM162A, TUBB, PTTG1, SLBP, SELENOW,
SERPINA3, SELENOF, ITGA5, IL13RA1, MT1X, HLA-C, SNHG6, BNIP3, CD55, TXNIP, NT5E, FOXC1, GLUL, TMBIM6, SLC1A5, TXNDC12, MGP, GNG10, RPS4Y1, UGCG, STC2, ARL6IP1, BIRC2, PRNP, INHBA,
PRELP, ASNS, COL10A1, PPDPF, RWDD4, FMOD, MT2A, ELL2, GSTP1, RCN2, AMOTL2, LAPTM4B, SDC2, DDOST, PLOD3, CRELD2, FXYD5, MIR100HG, TUBB4B, TENT5A, SOD2, APOD, RRM2, SMIM3, GPC6,
PTGES3, BNIP3L, PRC1, ODC1, TNFRSF12A, APPL2, PCNA, GBE1, CLEC11A, SERPINF1, MT1H, ARLN, PLA2G2A, COL8A1, SLC25A5, MKNK2, IRF2BPL, CALR, ATP1B1, PTGFRN, SCRN1, GSTM3, LHFPL2, PDPN, SLC39A10,
LOXL3, MT1HL1, STC1, H19, HLA-G, EDF1, IBSP, ATP5PF, PFKFB3, PFKP, ADAMTS1, PTTG1IP, SLC35B2, EPS8, NDUFA12, TRIB3, MALL, HLA-B, CHSY1, LRRN4CL, H2AZ1, F3, PTGS2, CKAP4, PLD3,
ITGA11, EID1, MELTF, REV3L, SEC61G, TUBB6, UGDH, SMIM14, NRN1, ALDOA, PHGDH, PCOLCE2, TMED7, ITM2C, TNFRSF11B, ID2, SDC4, HOXC6, CRYAB, ZNF367, CDC42EP5, CCL2, LASP1, ACADVL, CYTL1,
CCPG1, FGF2, PPT1, TMEM50A, SERPINI1, UBE2Q2, LUM, SLC5A3, NAA50, EIF4H, SEC31B, EIF1AY, ACTN4, SRSF9, ENO2, SOCS2, TMEM123, CCN2, CAVIN3, MRPS21, TFRC, HK1, MIA, PTGIS, SMS,
KLF10, PCBP1, EFEMP2, FLNA, CXCL6, FZD8, C12orf75, GCLM, RGCC, DDIT4, TALDO1, MSN, BTG1, HSPA1B, BEX4, TUBB3, TPD52L2, SSR2, PLP2, ADM, TCEAL2, PAMR1, CCN1, HEXB, NDUFA3,
CETN3, LPCAT1, SNAPC1, NOTCH2NLA, CCND2, FAT1, CTSD, RPL36, ENO1, TXN, BZW1, GPNMB, PLOD2, COX7A2, POGLUT3, HMGN2, OS9, NDRG1, RRAS, COL2A1, MMP1, BAG3, PDIA6, SGCE, GSTM1,
HEBP2, COL5A1, SUSD5, CDIPT, CHI3L1, P4HA2, SLC44A2, STK26, ARL4C, CXCL1, PTGDS, UBE2S, LBH, EIF3CL, TMEM45A, IER3, UAP1, FXYD1, RCN3, ANGPTL4, ARRDC4, CRIM1, GAS6, RSL24D1, SNRPG,
DYNLL1, LTBP1, CCN3, PRUNE2, ATP8B1, UBA2, TMEM14C, RACGAP1, ATP5ME, BMP2, TPI1, IVNS1ABP, FOSL1, LINC00968, SLC39A14, ATF4, NBPF15, PLAGL1, SDHA, SPP1, ANXA7, EMP2, TGFB1I1, RNF11, TVP23B,
ELN, FOXQ1, ANGPTL2, C12orf57, PLA2G4A, PGAM1, COL15A1, HMGB2, MYADM, SLC3A2, RBP4, VLDLR, EIF4EBP1, DNAJB11, DARS1, LOC100288985, P3H2, CCND1, ITGB5, CDO1, FGFBP2, MIF, PAM, ITGA10, NOMO2,
ANP32B, TMEM128, SERPINH1, TGFBR1, MYH9, CA12, MIR1244-3, AEBP1, P4HB, NTN4, MFF, CYP1B1, CEBPD, COXFA4L2, GDI1, FGF1, SMOC2, OSMR, CRLF1, SOX9, GLDN, ACTC1, PRKCSH, LOC728825, MMP3,
DENND5A, PFN1, TSPYL5, MORF4, P4HA1, COL11A1, LOC100505584, KIAA1191, LCLAT1, GPI, FKBP9, PLOD1, METRNL, HAPLN1, NBPF9, PODXL, RPL36AL, CLSTN1, HSPA1A, CHI3L2, ZNF667-AS1, TYMS, GPX3, RRM1, NDN,
SYPL1, DCHS1, LOC100509635, NUCB2, CBX1, PKM, TRMT5, DEK, NCKAP1, ECRG4, MAPK1IP1L, LRP11, PKD2, SLC7A5, MRPS6, TPD52L1, CCN5, ZNF521, GMDS, DOK1, SULF2, CSPG4, TCEAL4, AOPEP, ATRAID,
CA2

Gene set: Arthropathy C0022408 human GSE10575 sample 271
Study: GSE10575
